BRD-K01452910
Homo sapiens, Harmonizome dataset LINCS L1000 CMAP Chemical Perturbation Consensus Signatures

Set type: small molecule perturbation
Association: gene-small molecule associations by differential expression of gene following small molecule perturbation
Measurement: gene expression by L1000 assay

Increased expression (155):
NOSIP, BLCAP, NARF, FAM53C, ACOT7, ATP6AP1, SARAF, LIN37, SMPD1, CDK11A, GALNS, CCNA1, ALAS1, SLC25A28, PPFIA3, GRN, RPS6KA2, BSCL2, HECTD3, FOXO4, NRDE2, SEC61A1, KLHL18, MKRN1, ACO2,
ATP6V0A1, KCTD2, SLC9A1, ATP5F1B, ARHGAP33, ASIC3, TSPYL2, TRIM36, CDC25C, NXF1, HAGH, GDI1, RBMXL2, PPIP5K1, BRAP, FASTKD5, DPYSL4, CYTH1, RAB3A, CTSA, ELOA, CLSTN1, TMBIM6, HDAC1, UBA1,
ZNF394, OS9, CHCHD7, EIF4A3, ERP29, GCC1, DCP2, TERF2IP, INSM1, ESYT1, SPAG5, TOR1B, TMSB15A, ARF1, ATP6V0C, WRAP73, PHGDH, PTOV1, ULK1, ELMO2, OAZ2, KLHDC10, DDX25, LMBR1L, SLC46A3,
VAMP3, EIF4EBP2, PLA2G15, RADX, CTH, PPP1CC, TRAFD1, DDX24, PEBP1, APMAP, ZNF473, CDK12, ASS1, KPNA2, CADM3, NAPA, SENP5, ATXN7L3B, PPP2R5A, NPTX2, SLC6A8, SMPDL3B, COX4I1, TNNI3, SAP30L,
CYB5R3, IRF3, CD81, LGMN, APLP1, TECR, PWWP3A, SEPTIN6, CDR2, SCAMP2, CASP3, CSRNP2, CDK5, YKT6, PCSK1, CDIPT, PAQR5, ABCA7, SMG7-AS1, EIF2AK2, TPST1, ATP6AP2, MYL6, SLC67A2, GSDMB,
TFIP11, DKFZP586I1420, AAMDC, XK, SMAD5-AS1, FZR1, WFS1, KIF22, ATP6V0D1, EEF2, LDHAL6B, TUBG2, ARL6IP1, WDCP, SPINK4, NAALAD2, PRSS50, CRABP1, SLC5A1, DCXR, POU3F1, ST13, SDF2, TUBB4A, RAD9A,
CREG1, MACO1, DIAPH1, AP2S1, THRA

Decreased expression (149):
FHL2, MYC, ZNF33B, ELK3, CYREN, DARS1, SNRPE, WDR12, SFN, ZNHIT6, S100A2, IGF1R, TMEM185B, SINHCAF, PTPN3, JADE2, SMAD3, COA4, SNUPN, TGIF1, RDX, SLC41A3, WDR43, VRK2, WIPF1,
BAG2, TIMM9, PRMT3, MGAT2, SNRPD1, PNO1, PLAU, IER3, DKK1, NSMAF, ALDH3A1, CASP8, ETV6, LAIR2, FOXN3-AS2, FAM86B1, EEF1E1, GCFC2, TSR1, ASXL2, ATF1, NOC3L, NEDD4, B4GALT6, FAM216A,
DNAAF2, KHNYN, SNAPC5, PALB2, POLE2, GSTO1, SMAGP, ATIC, DCHS2, PPIF, LAMB3, PUS7, TSKU, MRE11, TSEN2, PIGP, LINC00472, ZNF239, BPIFA1, AASDHPPT, PTCD2, UPK1B, RRS1, ADORA2B, POLI,
GPRC5A, CEP41, TLK1, RARB, BCAR3, WEE1, RAD50, LSM6, MAIP1, ENTPD1, PTPN12, EXOSC2, MSH2, UCHL5, LAMC1, GSDME, ANXA1, ATR, TTC22, EPHA2, SYNJ2, MNAT1, CCDC91, INPP1, REXO2,
STOML2, MTHFS, TACSTD2, TLCD3A, CHST2, SS18, EEF2KMT, YAP1, CYP24A1, IL27RA, PFAS, PHLDA1, DYNLL1, FANCL, MPZL2, NLE1, LXN, ABCE1, AXL, SPRR1B, IL2RA, IFT38, LRRC61, SPATS2L, ARF6,
RBFA, PUS1, DIMT1, APIP, ADH7, MRPL57, CUL4A, BICC1, SENP7, MRTO4, NEMF, ADSS2, OTOF, MRPL19, SORD, STATH, MET, DAB1, METTL9, GPR87, CD58, MUC4, PTPN9, DGUOK
